Organism: Homo sapiens
Source: Enrichr library L1000 Kinase and GPCR Perturbations
Set type: genes differentially expressed after knockdown, knockout, mutation or overexpression of the named gene
Resource: https://clue.io/

Up-regulated or higher (300):
ABCD1 ACSM1 ACVRL1 ADAM20 ADAMTS20 ADCK2 ADGB ADGRV1 AIRE AKIRIN2-AS1 AMOT ANAPC2 ANKRD26 APBA3 ARHGEF9 ASIP ATF5 ATN1 ATOH1 ATP5MC2 ATP6V0A1 ATPAF2 B3GALT5 B4GALNT1 BCL2L14
BMP3 BPNT1 BRS3 BTBD7 BUD31 C19orf73 CAPN11 CAPZB CATSPERG CCDC121 CCR3 CCT8L2 CDK16 CDK3 CDKL3 CFAP74 CHD2 CLSTN3 CLTA CNTNAP3B COL4A3 COPE COPS7B CPLX2 CPS1-IT1
CTDP1 CTDSPL CXXC1 CYLC1 CYLC2 DCTN1 DDX28 DIAPH2-AS1 DKFZP434C153 DMRT1 DNAH9 DNAI7 DRD3 DTNB EDRF1 EFNA4 ELAC1 ENTREP2 EPHB4 ESRRB EXO5 EXOSC1 F2RL3 FAM13C FAM182B
FAM66D FCGR1A FGFR1 FMO6P FN3K FOXA2 FOXC2 FOXE3 FRMD4A GABRQ GAS8-AS1 GBF1 GH2 GIN1 GJA9 GLRA1 GNRHR GPLD1 GPR137 GPR173 GPR25 GPR85 GREB1L GRIN2B GRIP1
GRM3 GSTCD GTPBP10 GUCY2F H3C6 H4C1 H4C6 HCN4 HCRT HLA-DRB4 HNRNPA3P1 HPS1 HR44 IFNA1 IFNA10 IFNA2 IFNA5 IKBKG IKZF2 IL17RC ING4 ITGB1 JAK3 KCNC3 KCNMB3
KDM5A KEAP1 KHSRP KIAA0319 KIR3DX1 KISS1 KLF17P1 KNL1 KRT19P2 KRT31 KRT33A KRT35 KRTAP2-4 KRTAP4-7 LAMA1 LAMB4 LAP3 LGALS13 LIM2 LINC00474 LLPH LOC100130331 LOC145678 LOC441601 LOC92249
LPAL2 LPAR4 LRP6 LRRC36 LRRC37BP1 LTC4S LUZP2 MAGEB4 MAGEC2 MAP1A MASP2 MOBP MOG MOSPD2 MROH9 MSTN MTERF4 MTNR1A MYCNOS MYCT1 MYO3A NAAA NALF1 NCDN NEUROG3
NMBR NOX1 NR3C2 NSDHL NUP214 OGFOD2 OMP OPRM1 OR10H2 OR2W1 OR7A17 OR7E19P OR7E24 PAPOLB PAPPA2 PAX2 PCDH11X PCDHA2 PCDHA3 PCDHB3 PCDHB8 PCDHGA1 PDHX PER2 PEX5
PIGO PMS2P4 POLR2A POM121L2 PPEF2 PRAMEF12 PRO2012 PRR14L PTGDR2 PURA PWAR5 RAD54L2 RARS2 RASGRF1 RAX RBMXL2 RETN RNF17 ROBO4 RPL24 RPL3 RPS28 RPS2P45 RPS6 RPS6KA6
RPS7 RUNX1 SCAND1 SCAND2P SCN1B SCNN1D SEPTIN4 SIGLEC6 SKIC2 SLC19A4P SLC22A17 SLC66A3 SLC9A3 SLC9A7 SLCO1A2 SMARCD1 SMG6 SMIM2 SNRPN SNX29P2 SPACA1 SPAG11A SPATA6L SPEF1 SPICE1
SYMPK SYNGR4 TAS2R14 TBC1D2B TBX1 TCF20 TDRKH TIGD6 TIMM17B TLL2 TM9SF3 TMEM144 TMEM94 TNKS2 TP53AIP1 TP53I11 TRIM3 TRIM46 TRIM48 TRIM62 TRPC5 TRPC7 TTC22 TUBA1B TUBGCP2
UBE4A ULK4 VAX2 VENTXP1 VN1R1 WDR25 WRNIP1 ZBTB3 ZFAND3 ZFR2 ZNF132 ZNF157 ZNF174 ZNF205-AS1 ZNF235 ZNF277 ZNF362 ZNF419 ZNF471 ZNF518A ZNF576 ZNF613 ZNF671 ZNF695 ZSCAN12

Down-regulated or lower (300):
KCNJ5, BRD7P3, OR7C2, C1orf35, GRID2, ACBD3, PART1, GFM1, CAMK2A, TBR1, UNC45A, KHK, TONSL, LINC00588, ZC3H15, PDE6H, NEU2, CACNG5, DLGAP2, LOC57399, ERCC4, WASHC5, FGF18, RGS6, KLHL35,
PRMT8, GNAT3, KRT36, FAM153A, PTPRJ, LMAN1L, PEPD, VPS13A, CLCN2, KIR2DS4, CD58, CHRNA6, GNAI3, RCVRN, UNC93A, RFC5, TRPC2, CD68, VPS53, QSER1, PCIF1, GSPT1, S100G, ARIH1, TRIM17,
CLEC4M, OR2F1, EMILIN2, CDH8, ZNF154, LOC100131510, KRT76, PROZ, KIF25-AS1, TAS2R16, RBMY2FP, SPATA31F2P, GPR21, PKNOX1, ZC3H7B, KIR3DL1, CNKSR2, IL3, CCZ1, H2BC13, RASA2, GABRG3, RIF1, SCN2B, DIO3,
PTAFR, PHF24, LOC100505870, HROB, PDE6C, TTC38, INSRR, ADM2, MAP2K7, RAB28, TRBC2, ALKBH4, ASIC2, KIR2DL3, CDKN2D, DCAF13, HAND2, KIR3DS1, KSR1, RPS16, RORB, ZNF335, RPS3A, EDA, ADAM8,
PREX2, XCL1, CLCN1, DUSP4, IL36R, KIR2DS5, CLCA3P, TAS2R7, CCNK, FBXO22, CEPT1, SH3GL1, GPR75, CFAP68, ARSF, TRIM23, RASSF1, RPE, RGS12, CASR, DAB1, BPY2, FUT7, CNGB1, ELOA2,
AKAP8, PCYT1B, LRRC41, CCR4, TAPT1, VEZT, ZNF221, OTUD7B, RPL18, NEMP1, OR1D2, INKA2, FGF22, FEM1B, ACTR8, H3C1, MTOR, SLC8A2, BCKDK, CHRNB4, UCP3, PAX3, NCR1, TRPM1, KCNAB2,
MIER2, TTTY2, NPFFR1, PDCD2, TSPY1, RASA3, KCNMB2, KIR2DS3, ZBTB43, CACNA1G, MAST2, GHSR, POLG, ANP32CP, VCPKMT, RUNX2, CDK2, AANAT, UBC, IRS4, ZNF550, EIF1, MAFK, TACR1, KCNS1,
MGC13053, CRYBA1, CRYGD, FGF23, LRAT, LAMTOR5, KRT19, CYP2U1, RRP1, SAGE1, DCAF4, DGCR11, IMPG1, WDR62, ZNF286A, SIGLEC7, PACC1, PDX1, AFDN-DT, RFPL3, RFX3, GP6, NKX6-1, KIR2DL1, TMEM209,
FOXD2, HTR1D, THPO, SMAD4, ATP11B, MYOD1, GLE1, CGGBP1, GRIK1, OR7A5, SOS2, SIRPB1, SH2D3A, SPINT3, CSNK1G1, ICAM5, NR6A1, L3MBTL1, PRKN, LINC01558, CHRNA10, OLAH, CCDC134, SSTR4, RAB35,
HOXB1, BMAL1, SMR3A, AKAP7, DSTYK, NRG2, FRMPD4, CRX, TREH, SLC66A1, TRD, MAS1, MIP, TBC1D22B, PPM1A, GNB3, LILRP2, IQSEC2, RPS14, TAF1, USP29, SDHB, EEF2KMT, PCDHB17P, KCNA6,
STX11, METTL2B, ZNF549, NPHP4, KCNA2, CABP5, EPM2A, SHISAL1, IL17A, NUDT7, SOX14, SPIN2A, USP46, AP4S1, KCNH6, KIFC3, INE1, RBBP9, SYN3, CPAP, SENP7, MTRF1L, KIR2DS1, NRDE2, KCNH1,
PVT1, TJP1, KPLCE, GIPR, NOS1, MTNAP1, OR2J2, PRKG2, BAIAP2L2, RBP3, GPR157, GABPA, PAX4, SBNO1, GNAT1, STRN, SENP2, RNF122, TRGV5, RHEB, HIPK3, CDH4, ELMO2, PCMT1, EMX1

Gene list: OXTR knockdown 96h PC3
